BRD-A09062839_Amyleine hydrochloride_A375_24.0_h_10.0_um
Homo sapiens, Harmonizome dataset LINCS L1000 CMAP Signatures of Differentially Expressed Genes for Small Molecules

Set type: small molecule perturbation
Association: gene-small molecule associations by differential expression of gene following small molecule perturbation
Measurement: gene expression by L1000 assay

Increased expression (43):
1060P11.3 AHNAK CA1 CA12 CDC50A CFD COL3A1 COL5A2 COLEC12 CREB1 DMXL2 ELP1 ETV1 FBXL12 FNDC3B GOLGA8A GPD1L KRT7 KYNU LXN MAGEA3 MAGEA6 MALL MSL1 NEFL
NT5DC2 OLFML2A PEG3 PIK3C2B PTX3 RAD23B RBPMS RNASE2 RNH1 SLC2A5 SLC5A3 SLN SOX11 SPARC TFPI TKT TPD52L1 TXN

Decreased expression (50):
- ADD3 (adducin 3)
- AGT (angiotensinogen)
- APBB2 (amyloid beta precursor protein binding family B member 2)
- ATF3 (activating transcription factor 3)
- CD69 (CD69 molecule)
- CFB (complement factor B)
- CHI3L1 (chitinase 3 like 1)
- CLCA1 (chloride channel accessory 1)
- CPA3 (carboxypeptidase A3)
- CPB1 (carboxypeptidase B1)
- DACH1 (dachshund family transcription factor 1)
- EFNB2 (ephrin B2)
- EPAS1 (endothelial PAS domain protein 1)
- EPHA4 (EPH receptor A4)
- FAM107A (family with sequence similarity 107 member A)
- FGFR3 (fibroblast growth factor receptor 3)
- GALNT6 (polypeptide N-acetylgalactosaminyltransferase 6)
- GPM6B (glycoprotein M6B)
- GRIA2 (glutamate ionotropic receptor AMPA type subunit 2)
- HERC5 (HECT and RLD domain containing E3 ubiquitin protein ligase 5)
- IFI6 (interferon alpha inducible protein 6)
- IFITM1 (interferon induced transmembrane protein 1)
- IGFBP2 (insulin like growth factor binding protein 2)
- ISG15 (ISG15 ubiquitin like modifier)
- LCN2 (lipocalin 2)
- LTBP1 (latent transforming growth factor beta binding protein 1)
- LYN (LYN proto-oncogene, Src family tyrosine kinase)
- MDK (midkine)
- MYLK (myosin light chain kinase)
- NAT1 (N-acetyltransferase 1)
- NIBAN1 (niban apoptosis regulator 1)
- ODC1 (ornithine decarboxylase 1)
- OLFM4 (olfactomedin 4)
- OSR2 (odd-skipped related transciption factor 2)
- PAK1 (p21 (RAC1) activated kinase 1)
- PARP12 (poly(ADP-ribose) polymerase family member 12)
- PRDX2 (peroxiredoxin 2)
- RABGAP1L (RAB GTPase activating protein 1 like)
- SCGB2A1 (secretoglobin family 2A member 1)
- SCUBE2 (signal peptide, CUB domain and EGF like domain containing 2)
- SNAI2 (snail family transcriptional repressor 2)
- SNAP25 (synaptosome associated protein 25)
- SPARCL1 (SPARC like 1)
- SPINK4 (serine peptidase inhibitor Kazal type 4)
- SPON1 (spondin 1)
- SYT1 (synaptotagmin 1)
- TGFBR2 (transforming growth factor beta receptor 2)
- TPSAB1 (tryptase alpha/beta 1)
- TPSB2 (tryptase beta 2)
- ZFP36L1 (ZFP36 like 1 zinc finger CCCH-type)
